Set: DYRK3 knockdown 96h A549
Species: Homo sapiens
Database: Enrichr library L1000 Kinase and GPCR Perturbations
Set type: genes differentially expressed after knockdown, knockout, mutation or overexpression of the named gene
Resource: https://clue.io/

Up-regulated or higher (300):
E2F3, CYP4F2, RIC3, DENND6B, ZGPAT, IMPG1, RNF6, GPR162, TRAV8-3, CDX2, PKD2L2, AGGF1, RASSF8, CYTH2, MYO7B, RFXAP, ANKRD46, DPY19L1P1, HERC2P3, SNTG2, PDE12, MIEF1, SBSPON, OR1E1, RIOK2,
CEP164, UBE2W, DNAJC16, MGAT3, APC, DLX4, CFAP410, FSCN2, PHF3, EIF4G3, GPR75, SUGP1, RNF2, PGGT1B, SYT12, C6orf47, RNF8, CHD4, AGAP2, ARHGEF12, PLA2R1, AAK1, KLHL18, B3GALT5, CLCN2,
CCNJL, CADPS, NPVF, TRPM3, LOC646934, LOC100130331, SLC18A3, SIKE1, MAST2, FETUB, GOLGB1, TAF7L, EXOC2, SPTLC3, MECP2, MC3R, CACNA1E, PDE6C, MMP24, OR7C1, OR7A10, ADRA1A, PPP2R2B, AFAP1, HCG4B,
PRPS1L1, DST, MUSK, PMS2P4, TTTY2, PDPK1, CRISP2, DNAH9, SIK2, UBR2, IRF4, STX6, PPFIBP2, CACNA1G, MUC1, HYDIN, MAK, ZPR1P1, BTC, UNC93A, CYLC1, ST8SIA3, OSBPL7, ZNF23, POLR1C,
RASAL2, OR7E19P, BBS9, ARL15, IFT54, MARK2, QRICH1, PAX3, CFAP46, CHRNB4, PRMT8, IFT38, TMC7, TREH, BRAP, MMP27, C3orf36, BMPR2, C5AR2, PPP1R10, LPAL2, LGI2, ACTR8, TSKS, GRIP1,
KIRREL1, TBC1D12, ZNF549, CNGB1, SHANK1, TRMT1, ZNF780B, NPPC, PHF14, ATXN7L1, MIP, PPAN, STAM2, RGS6, ZNF749, LSM14B, TMOD2, SPACA1, CDADC1, URB1, ACTR5, TLL2, DDX27, FBXO22, PIWIL1,
MC1R, MLXIP, CNNM2, VPS11, XIAP, GRIK4, SCRN3, ADAM23, MAL, TBC1D30, LINC01558, MTNAP1, KATNIP, C10orf88, PPP4R2, NRIP2, DNAH6, NEUROG1, CLCC1, SSTR4, SLC12A3, EPHA5, FAM204A, AANAT, TSSK1B,
UPF1, HNF4A, PDE3A, KIF2A, PKNOX1, ARSD, ARMCX4, EGF, SERGEF, RNF114, USP2, SPATA1, ASIP, NEK1, CUBN, BMP8B, THPO, KPNA6, GRTP1, SPATA31C2, CNOT4, POU3F3, IVD, IQCH, GRK4,
ERICH1, CEP104, CSNK1D, USP29, ZNF215, ANKS1B, SLC9A3, MROH9, FLJ13224, DDX42, GPR45, NPHS2, SLC34A1, GABARAPL3, MTNR1A, ADAM3A, MFAP3L, PGK2, ADCYAP1R1, TMEM144, EEA1, NPY2R, CYP2R1, VPS33A, ADCY10,
IDUA, OTOF, ZNF174, UBE3A, SNAPC3, PPIEL, CNTNAP3B, EPCIP, TSSC4, ZNF287, GPR135, HCRT, PLCH1, GOLIM4, L3MBTL1, KLF17P1, HOXD12, MERTK, ACVR1B, IQCE, GRIK1, FGF8, RBMXL2, PPARA, APBB3,
GPR25, LRP12, VWA8, DLEC1, PLAAT2, GOLGA8G, BCO1, SIGLEC8, MYO7A, DNAJC28, FAM182B, TECTA, CSNK1G1, SACK1E, CASS4, EVI5, RAB7A, CEP290, MAPK8IP2, IFNA6, SCAND2P, PRDM13, RAB6B, GABRG3, WNT6,
KIAA0319, TSC22D2, SP3P, GLCE, ATRX, LOC100507164, RREB1, NPHS1, GSG1, AFF1, ZNF696, LINC02249, FAT1, XYLB, TCF20, ILF3, ZBTB22, KDM4D, RAP2B, SMARCA2, HS3ST3B1, CCDC121, PSEN2, LTC4S, TEC

Down-regulated or lower (300):
ABCB8, ABHD8, ACKR2, AGFG2, AMH, ANAPC1, ARR3, ART1, ASF1B, ASMTL-AS1, ASPM, ATG10, ATP2B3, ATP6V0A2, ATP6V1D, AUNIP, BICDL1, BIRC5, BMP1, BORA, BRCA1, BRF1, BUB1, C1orf174, C1orf35,
CASZ1, CBX8, CCDC57, CCIN, CDC25C, CDC6, CDCA8, CDK1, CDK2, CDK5RAP2, CENPA, CENPF, CENPM, CENPO, CHAF1A, CHRNA2, CIB2, CINP, CLDN9, CNDP2, CNR2, COL11A2, COL19A1, COTL1, CRHR2,
CRYGC, CTRC, DARS2, DCAF15, DHRS12, DKFZP434A062, DMWD, DTX2P1-UPK3BP1-PMS2P11, DUOX1, EBP, EEF1B2, EEF1G, EMC8, ERCC6L, ESPL1, EVPL, EXO1, EXOSC2, FAM120C, FAM86C1P, FANCA, FASN, FASTKD2, FBXL18, FGF6,
FKBP1A, FOXC2, FRMD8, FSHR, FTL, FZR1, GFER, GJA1, GJB4, GLUD2, GRIP2, GSK3A, GTSE1, GUCA1B, H4C6, HACD3, HACL2, HAP1, HAT1, HAUS5, HEYL, HIVEP3, HJURP, HMMR, HOXB8,
HROB, IL17RC, INCENP, INPP5B, INSL6, IPO9, ITSN2, KANK3, KATNA1, KAZALD1, KCNAB3, KCNK7, KCNN1, KCTD2, KIF15, KIF18B, KIF20B, KIF2C, KIF4A, KIR3DL3, KLK13, KLK15, KNTC1, KRT32, KRT38,
KRT81, KSR1, LIG3, LOC100287483, MAP3K10, MAS1, MBTPS1, MBTPS2, MCM10, MCM7, MCPH1, MIIP, MKI67, MPL, MPP2, MTHFR, MUC8, MXD3, MYBPC3, MYNN, NCAPG, NCAPG2, NCAPH2, NCBP1, NCKIPSD,
NCLN, NENF, NFKBIB, NLE1, NME1, NMT1, NOCT, NOX3, NPFFR1, NPHP4, NR2F6, NUDT21, NUP188, NUP54, NUP85, OCLM, OPRM1, OR10C1, OR1F1, OR2B6, OR3A2, P2RX2, PFN1, PHC3, PHF2,
PHLDB1, PIGH, PIGO, PKMYT1, PLA2G3, PLD2, PLK4, PMS1, POLD1, POLE, POLR2D, PPIAL4A, PRAMEF11, PREX2, PRKD1, PRR34, PRY, PSME2, PYCR3, RAD51, RAD51B, RAD54L, RECQL5, RFC1, RGR,
RHBDD3, RIF1, RLBP1, RMI1, ROBO4, RPL10A, RPL11, RPL12, RPL13, RPL13A, RPL14, RPL15, RPL18, RPL19, RPL21, RPL24, RPL27, RPL3, RPL30, RPL32, RPL34, RPL36A, RPL4, RPL5, RPL6,
RPL7, RPL7A, RPL9, RPLP0, RPLP1, RPS10, RPS12, RPS13, RPS15, RPS15A, RPS16, RPS17, RPS18, RPS19, RPS20, RPS24, RPS27, RPS27A, RPS29, RPS3, RPS3A, RPS4X, RPS6, RPS7, RPS8,
RPSA, RTRAF, RUSF1, S100A13, S100A5, SFI1, SGF29, SIRPB1, SIRT6, SIVA1, SLC12A4, SLC5A5, SMC2, SMC4, SMG6, SPPL2B, SRCAP, SUMO4, SUV39H1, SYDE1, SYPL1, TAFAZZIN, TBC1D8, TBXT, THOC5,
TIMELESS, TMEM94, TNFSF12, TNS2, TOP2A, TOP3A, TPT1, TRAF2, TRAIP, TRMO, TROAP, TTK, TUB, U2AF2, UBE2O, UGGT1, VAC14, VWA7, XRCC3, YME1L1, ZC3H7B, ZC4H2, ZNF335, ZNF507, ZNF821
